RBCK1
Homo sapiens, Harmonizome dataset LINCS L1000 CMAP CRISPR Knockout Consensus Signatures

RanBP-type and C3HC4-type zinc finger containing 1. The protein encoded by this gene is similar to mouse UIP28/UbcM4 interacting protein. Alternative splicing has been observed at this locus, resulting in distinct isoforms. [provided by RefSeq, Jul 2008] (NCBI Entrez Gene Database, 10616)

Link: https://ncbi.nlm.nih.gov/gene/10616
Set type: gene perturbation
Association: gene-gene associations by differential expression of gene A following perturbation of gene B
Measurement: gene expression by L1000 assay

Increased expression (249):
GNAS, USP7, MAP7, MAGEA3, LIMCH1, ID1, COPS7A, MBOAT7, SPTAN1, SERPINA1, SDC2, PLK1, ARNT2, MAN2A1, SLC20A1, KDM5D, DHRS2, SFTPB, MTUS1, RFTN1, NCOR2, XPO7, DPYSL3, TXLNA, POU2AF1,
GRIA2, COL11A1, PODXL, CXCL14, RGS5, A2M, PMP22, PFKL, F13A1, HSD17B2, AQP3, ACTN4, TNS3, TPD52, CPE, RAB25, TCF4, PRAME, MMP11, PRKCA, COL6A2, MPZL2, PSD3, NEAT1, ENTPD4,
FNBP1, SIK1, LUM, DDAH1, COL6A1, ATP1A1, CTSE, HERPUD1, DRAM1, FASN, ST3GAL5, ETS2, PRKCSH, MSX1, MARCKSL1, STC1, PIEZO1, TSEN34, ACSL5, ADGRF5, PKD1P1, SLC38A1, SPINK1, POSTN, CYTH1,
PLXND1, CNOT3, MYH11, LOXL2, SPRED2, KRT17, NKX2-1, SLCO4A1, PAPSS1, BMP2, MPRIP, SH3BGRL, APLP2, ZNF512B, PHF10, HS2ST1, SLC39A14, DUSP7, MTCL1, DYNLL1, CTSH, PNN, AHNAK, TGFBI, OAS3,
LMO2, SPARC, ENO2, SEC14L1, MX2, TNFRSF1A, ABCG1, EPS8, DGS2, FNDC3B, UGT2B17, RELB, TBCD, FAM120A, ID3, AGAP1, KCNS3, TACC3, FGFR3, SH3GLB2, FABP7, SLC29A1, IGFBP5, RAPSN, YBX3,
UBE2S, CHD4, PKM, C4BPA, MLLT3, LRP5, FARP1, TNFRSF10B, NOP2, CASP10, NPIPA1, DNAJA1, OBSL1, PCDH17, GALNT2, ALCAM, ITGA6, TRPM4, TENT5A, SPHK1, RBPJ, ITPR3, DKFZP586I1420, MLF2, HOMER2,
YES1, SFTPD, ASPN, HPCAL1, BGN, CXADR, LAMB3, THY1, APOB, UXT, FURIN, ACIN1, DPYSL2, IRAK1, ZNF580, PLCB1, SLC25A1, LMO3, TCF12, MBD1, NT5E, DLX5, PON3, CHPT1, MACF1,
ADIPOR2, CD55, CEBPB, SNX7, GOLIM4, PPP4R1, VCP, REV3L, CRLF1, LMNA, KCNN4, ZFHX3, CDH1, ABHD3, DOCK9, METRN, MAP3K5, SEL1L3, LYPD3, GAB2, TGFB1, FOXM1, STX16, UBAP2L, INSR,
LSS, EDN3, SH3TC1, FKBP1A, XPO6, CCDC47, AP1B1, CADM1, DNMT1, COL5A1, ZNF638, CEL, CIT, GBP2, MYO1D, KNTC1, PCDH9, MYH9, ARHGEF1, AKAP13, NSMF, CNOT7, SFTPA2, PEX5, PWP2,
CST6, RPS4Y1, PCSK1, GDF15, ANOS1, THOC2, SUCLG2, AMDHD2, BTBD3, PTMS, INPP5A, PLS3, ECPAS, MAZ, IL13RA2, DENND5A, GARS1, PLPP2, KLF5, PTK2, ZC3HAV1, GLG1, ATN1, TCTA

Decreased expression (250):
SNCA, S100A9, S100A8, TNFSF10, LCN2, TUBB2A, ATP6V1D, BPGM, G0S2, AZGP1, ARID4A, GAPDH, CLU, ANXA1, CRYAB, CXCL12, FABP5, ANXA3, ATF3, UCHL1, IFITM1, MAL, SLC4A4, POLR2D, ALDH1A1,
CD48, HBD, LTF, RARRES1, NTS, COG7, CSTA, GYPC, PHLDA1, KLK6, CYP1B1, MUC5AC, GAS1, CST7, NEFH, PTGER4, GPR65, PTHLH, CAV2, ASS1, OAT, CITED2, HILPDA, PRKAR2B, FIS1,
CHAC1, IFI27, CHRDL1, BLVRB, CSF2RB, PIR, CCL4, ADIPOQ, LXN, GCA, AK4, PLIN1, SNHG32, SFRP1, MAMLD1, MGST3, FHL1, PPBP, NQO2, C7, MSMB, PDZK1IP1, CYBB, BANK1, ADH1B,
LGALS13, SLC16A4, GMPR, BBOX1, SMC1A, GUSBP3, SRC, FCN1, ID4, IFITM2, PROM1, AOX1, STEAP1, HBB, GPR137B, KLK8, S100A12, SORBS1, SLC5A6, ALDH3A1, IL7R, TCN1, SERPINB1, CTSW, RARRES2,
BCL2A1, IGLL1, HTATIP2, CD69, AP1S2, FCER1A, MAGEH1, DDX11, DHRS9, GZMB, CEP15, NPIPB3, FCGR2B, BCL2L1, SERPINE2, RCAN1, HSD11B1, CASP1, LYRM4, ALAS2, CD36, BPHL, COX7A1, TARP, GALC,
TST, CYP1A1, LACTB2, AOC1, CSRP2, AHSP, CXCL8, ABCG2, PJA1, DDIT3, CYB5A, DHDDS, CA14, BIRC3, PRF1, TSPO, MMP10, ITGB3, NMRK1, KYNU, KLRB1, CD86, FBN2, MNDA, LYZ,
WT1, CTSC, VWA5A, SELENBP1, CETN2, ERAP2, YPEL5, RBM48, NIBAN1, EFEMP1, KAZN, PCTP, SLC4A1, SLC44A4, CDH3, AKAP12, MEIS2, GTPBP8, AGTR1, PITPNC1, BTG1, SKAP2, RAB8B, LPAR6, NSG1,
NDUFA7, ABHD11, CD8A, ATP6V1G1, GPR183, UBB, CTSS, TSPAN31, SLC27A2, PSMB9, STK10, TXNDC9, XK, SPON1, LYPLA1, PAK1IP1, LGALS3, NKG7, ATP8B1, HLA-F-AS1, CCDC81, TNFAIP8, AQP9, TKTL1, SRPX2,
PPM1A, ZNF652, CHI3L1, TGFBR3, NCF4, RCBTB2, B3GNT2, TRIB2, RAP1B, PCK1, F2R, GPM6B, CCL5, CRISP3, PFDN5, CD52, MYCN, ZEB2, TIMP4, MED7, PTPRN2, ZNF394, NRIP3, BHLHE41, GOLGA7,
ARMCX1, TUBA1A, SDHAF3, SELL, SRGN, SERPINB9, MCOLN1, ZNF426, ASPA, APOBEC3G, H2AC25, HSPB6, MRPS10, CKS1B, NUDT9, GATA6, UGT2B28, ZNHIT3, FMO2, TSPAN1, PUF60, C1orf174, CIDEC, SLC17A3, ZNF593
